Gene set: BRD-K04887706_AKT-inhibitor-1-2_HS578T_3_h_3.33_um
Species: Homo sapiens
Database: Harmonizome dataset LINCS L1000 CMAP Signatures of Differentially Expressed Genes for Small Molecules
Set type: small molecule perturbation
Association: gene-small molecule associations by differential expression of gene following small molecule perturbation
Measurement: gene expression by L1000 assay

Increased expression (36):
- KRT19 (keratin 19)
- ID4 (inhibitor of DNA binding 4)
- TRIB2 (tribbles pseudokinase 2)
- MAOA (monoamine oxidase A)
- IGL (immunoglobulin lambda locus)
- MEOX2 (mesenchyme homeobox 2)
- CHL1 (cell adhesion molecule L1 like)
- MMP1 (matrix metallopeptidase 1)
- IGHM (immunoglobulin heavy constant mu)
- MMP12 (matrix metallopeptidase 12)
- VGLL4 (vestigial like family member 4)
- SKAP2 (src kinase associated phosphoprotein 2)
- TFPI2 (tissue factor pathway inhibitor 2)
- CLEC2B (C-type lectin domain family 2 member B)
- LAMA4 (laminin subunit alpha 4)
- FLRT2 (fibronectin leucine rich transmembrane protein 2)
- ISYNA1 (inositol-3-phosphate synthase 1)
- CD36 (CD36 molecule (CD36 blood group))
- 1060P11.3
- XYLT1 (xylosyltransferase 1)
- CHRDL1 (chordin like 1)
- SPINK1 (serine peptidase inhibitor Kazal type 1)
- NEFL (neurofilament light chain)
- CD52 (CD52 molecule)
- CXCL5 (C-X-C motif chemokine ligand 5)
- SPRY1 (sprouty RTK signaling antagonist 1)
- AHR (aryl hydrocarbon receptor)
- WASF3 (WASP family member 3)
- HSD17B11 (hydroxysteroid 17-beta dehydrogenase 11)
- FABP4 (fatty acid binding protein 4)
- MSMO1 (methylsterol monooxygenase 1)
- QPCT (glutaminyl-peptide cyclotransferase)
- LTBP1 (latent transforming growth factor beta binding protein 1)
- PEG3 (paternally expressed 3)
- GPM6B (glycoprotein M6B)
- VWF (von Willebrand factor)

Decreased expression (22):
- TARP (TCR gamma alternate reading frame protein)
- MYRF (myelin regulatory factor)
- SLC27A2 (solute carrier family 27 member 2)
- SPRR1A (small proline rich protein 1A)
- ATP1B1 (ATPase Na+/K+ transporting subunit beta 1)
- DEGS1 (delta 4-desaturase, sphingolipid 1)
- PHLDA2 (pleckstrin homology like domain family A member 2)
- LOC100505650
- CLIC3 (CLIC family member 3)
- CALML4 (calmodulin like 4)
- FZD7 (frizzled class receptor 7)
- CRIP1 (cysteine rich protein 1)
- AMD1 (adenosylmethionine decarboxylase 1)
- KLK10 (kallikrein related peptidase 10)
- RAB40B (RAB40B, member RAS oncogene family)
- HERC6 (HECT and RLD domain containing E3 ubiquitin protein ligase family member 6)
- NEB (nebulin)
- KLK6 (kallikrein related peptidase 6)
- S100A12 (S100 calcium binding protein A12)
- SERPINB2 (serpin family B member 2)
- COQ8A (coenzyme Q8A)
- SNRPB (small nuclear ribonucleoprotein polypeptides B and B1)
